systemic lupus erythematosus DOID-9074 human GSE10325 sample 691
Homo sapiens, Enrichr library Disease Perturbations from GEO

Study: GSE10325
Set type: genes differentially expressed in disease samples or models against controls
Resource: http://www.ncbi.nlm.nih.gov/geo/

Up-regulated or higher (390):
ACSL1, ADA2, ADAP2, ADAR, ADGRE5, ADM, AIF1, AKAP13, ALDOA, ALOX5AP, ANPEP, ANXA5, AP2S1, APLP2, APOBEC3A, AQP9, ARF1, ARHGAP45, ARPC3, ASGR2, ATF4, ATP1B3, ATP5ME, ATP5MF, ATP5PD,
ATP6V0B, ATP6V0C, ATP6V0D1, ATP6V1B2, ATP6V1G1, ATP8B1, BLVRA, BRD2, BST2, BTN3A2, CALM1, CAPG, CAPNS1, CCL2, CCL3, CCL7, CCND3, CCR1, CD14, CD163, CD36, CD52, CD63, CD99, CEBPD,
CELF2, CES1, CFL1, CFP, CIRBP, CLEC5A, CLIC1, CMTM6, CNDP2, CORO1C, COX7A2, COX8A, CREG1, CRISPLD2, CSNK2B, CST3, CTSA, CTSB, CTSD, CTSL, CUL1, CXCL1, CXCL10, CXCL2, CXCL8,
CXCR4, CYAT1, CYBA, CYBB, CYFIP1, CYP1B1, DARS1, DAZAP2, DDIT4, DDX39B, DDX60, DENND10, DPYSL2, DUSP1, DYNLT1, DYSF, EHD4, EMP3, ENO1, ENY2, ERH, EVI2A, FBXW12, FCER1G, FCGR1BP,
FCGR1CP, FCGR2B, FCGR2C, FCN1, FGR, FMNL1, FN1, FNDC3B, FOLR3, FOS, FOXO3, FTH1, FTH1P5, FTL, FUCA1, FXYD5, GABARAP, GBP1, GBP2, GCA, GCH1, GIMAP4, GLRX, GLUL, GM2A,
GNG5, GOLPH3, GPNMB, GPX1, GRN, GSTO1, H1-0, H2AC19, H3-3B, HADHB, HAUS2, HBA1, HBB, HCK, HERC5, HEXB, HIRA, HLA-A, HLA-DMA, HLA-DPB1, HLA-E, HLA-F, HLA-G, HLA-J, HMBOX1,
HMGB2, HNRNPA1, HNRNPK, ID2B, IFI16, IFI27, IFI35, IFI44, IFI44L, IFI6, IFIT1, IFIT2, IFIT3, IFITM1, IFITM2, IFITM3, IFNGR1, IFNGR2, IGF2R, IGFLR1, IGHG2, IGK, IGLV1-44, IGSF6, IRF1,
IRF7, IRF9, ISG15, ISG20, KLF10, KLF2, LAIR1, LAMP1, LAP3, LAPTM5, LDHA, LEPROT, LGALS1, LGALS3, LGALS3BP, LILRA5, LILRB1, LILRB2, LILRB3, LITAF, LOC100133583, LOC100510692, LPCAT1, LRRFIP1, LY6E,
LY96, MACROH2A1, MAFB, MAN2B1, MARCHF1, MARCO, METTL9, MFSD1, MIR1244-3, MKNK2, MMP9, MNT, MSN, MSRB1, MT1H, MT1HL1, MT1X, MT2A, MTHFD2, MTMR14, MX1, MX2, MYD88, MYOF, NCF1,
NCF1C, NCF4, NDUFS5, NEDD8, NFKBIA, NMI, NOP10, NPC2, NPIPA1, NPIPB5, NPL, NPTN, OAS1, OAS2, OAS3, OASL, OAZ1, OS9, P4HB, PABPC3, PARP12, PDE4C, PDIA3, PDIA6, PFN1,
PGD, PHF11, PKD1P1, PLA2G7, PLAAT4, PLAC8, PLBD1, PLEKHO1, PLIN3, PLP2, PLSCR1, PNRC1, POMP, PPIB, PRDX1, PRR13, PSAP, PSMA1, PSMA3, PSMA4, PSMA6, PSMB10, PSMB3, PSMB8, PSMB9,
PSME1, PSME2, PSTPIP2, PTMA, PTPN6, PTTG1IP, RAB8A, RAC1, RBM47, RBMS1, RBX1, RCBTB2, RHOB, RIPOR2, RNASE2, RNASE6, RNASET2, RNH1, RPL28, RPL34, RPL36, RPL36AL, RPL37, RPLP1, RPLP2,
RPN2, RPS25, RPS27L, RPS9, RSAD2, S100A10, S100A11, S100A12, S100A4, S100A6, SCO2, SCPEP1, SDCBP, SEC61B, SELENOT, SERPINA1, SERPINB2, SERPING1, SETD1B, SH3BGRL3, SIGLEC1, SLC2A3, SLC31A2, SLC38A2, SMCO4,
SOD2, SP110, SPG21, SPP1, SPTLC2, SQOR, SRGN, SRRM2, STAB1, STAT1, STAT3, SYNGR2, TAGLN2, TALDO1, TAP1, TAPBP, TBCA, TCIRG1, TENT5A, TFEC, TIMP1, TLR2, TMEM123, TMEM176A, TMEM176B,
TMSB10, TMT1A, TNFAIP3, TNFSF10, TNFSF13, TNKS2, TNS3, TOR1B, TPD52L2, TREM1, TRIM22, TRMT5, TSC22D3, TSPO, TUBA1A, TXN, TXNIP, TYMP, TYROBP, U2AF1, UBA1, UBE2E1, UBE2L6, UCP2, UQCRB,
UQCRC1, UQCRFS1, USP18, USP4, VAMP8, VASP, VCAN, WARS1, WAS, XAF1, ZCCHC2, ZFP36, ZNF160, ZNF611, ZNF721

Down-regulated or lower (210):
ACAP2, ACTG1, ADGRE1, ADI1, AHNAK, AKR1B1, AMPD2, AP1S2, ARPC1B, ARPC5, ATP5F1A, ATP5F1B, ATP5PB, C11orf21, CACNA2D3, CALM2, CAT, CD1C, CDC42SE1, CDK2AP1, CDK5RAP3, CDKN1C, CEBPB, CERK, CFD,
CHP1, CLC, CLEC7A, CORO1A, COTL1, COX4I1, COX6C, CRIP1, CSGALNACT2, CX3CR1, CYTIP, DDX46, DDX5, DEFA3, DPEP2, DUSP22, DYNLL1, EEF1A1, EEF1B2, EEF1G, EEF2, EIF3D, EIF3E, EIF3F, EIF3H,
EIF3K, EIF3L, EIF3M, EIF4A2, EIF4B, FBL, FCER1A, FCGR3A, FCGR3B, FNTA, GAA, GNAS, GSTK1, H2AZ1, HCAR3, HK1, HLA-DPA1, HLA-DQB1, HLA-DRA, HLA-DRB1, HMGN3, HMOX1, HSPA1A, HSPA6, HSPA8,
IER5, IFI30, IL10RA, LCP1, LST1, LTA4H, LUC7L3, LY86, MANBA, MS4A6A, MXRA7, NACA, NAP1L1, NBPF10, NBPF15, NDUFS2, NOP53, PABPC1, PARK7, PCMTD2, PECAM1, PF4, PGAM1, PGK1, PHB2,
PI4KAP1, PMPCB, POLR2B, PPBP, PPIA, PPT1, PTPRC, QARS, RAB32, RAC2, RACK1, RAP1B, RFTN1, RHOC, RLIM, RPL10, RPL10A, RPL11, RPL12, RPL13, RPL13A, RPL13AP6, RPL15, RPL17, RPL18,
RPL18AP3, RPL19, RPL21, RPL22, RPL23A, RPL26, RPL27, RPL27A, RPL29, RPL3, RPL31, RPL32, RPL35, RPL36A, RPL37A, RPL39, RPL4, RPL41, RPL5, RPL6, RPL7, RPL7A, RPL8, RPL9, RPLP0,
RPS11, RPS12, RPS13, RPS14, RPS15A, RPS16, RPS17, RPS18, RPS19, RPS2, RPS21, RPS23, RPS26, RPS29, RPS3, RPS3A, RPS4X, RPS5, RPS6, RPS7, RPS8, RPSA, RSRP1, RTN1, S100A8,
S100A9, S100P, SACM1L, SARAF, SARS1, SCRN1, SELL, SEPTIN9, SLC25A3, SLC25A5, SLC25A6, SLX1A, SOD1, SRP14, SULT1A1, SULT1A2, SULT1A4, TESC, TGFBI, THEMIS2, TKT, TMEM9B, TMSB4X, TNFRSF1B, TOMM7,
TPT1, TUBA1B, UBA52, USP32P2, VCL, VENTX, VIM, WASF2, WDR82, ZNF638
